# BRD-K77706833

Organism: Homo sapiens
Source: Harmonizome dataset LINCS L1000 CMAP Chemical Perturbation Consensus Signatures
Set type: small molecule perturbation
Association: gene-small molecule associations by differential expression of gene following small molecule perturbation
Measurement: gene expression by L1000 assay

Increased expression (214):
C9orf40, ACP6, FANCL, DLEU1, FOXN1, XRCC4, MXRA8, FOXE3, RNF220, YME1L1, MTARC1, TTC27, GGCX, SLITRK5, INTS3, CASD1, UGGT2, H1-0, AASS, CEBPD, GTF3C4, RAB11FIP3, MACIR, ENSA, RASA1,
ZNF197, ENTPD2, ZWILCH, CDCA3, FST, E2F8, ZFX, PUM2, FGF22, CNTLN, CCDC88C, USPL1, ALDH7A1, UTP20, KDELR3, EHBP1, MBNL3, FOXL1, ASMT, DARS2, SYDE1, CHST7, GDF2, CDK2AP1, MIR600HG,
CC2D2B, ARPC1A, PALS1, PYCR1, KPTN, HOXA3, GRWD1, SLC25A6, UBP1, ALDH3A2, BMP8A, EIF2S3, LAS1L, ZNF37BP, FOXN3, ERCC6L, GPR32, MLH3, BRD3, STT3A, PLAAT2, AGPAT3, WNT8B, EXD2, TG,
BRCA2, TMEM209, DSN1, TLR7, RFC2, FKBP11, PRLR, ENTR1, CCL17, NR1D2, PAWR, NSA2, STAT1, ALKBH4, UBXN2B, OIP5, SHQ1, ZFR, RCBTB2, SESN1, INHA, USP7, ZNF202, BOK, COQ2,
AP1S2, TUBGCP3, SMG7, TSPAN12, DBP, TXN2, UCP3, HMGB1, NDC1, UBE2G2, MLLT10, GAP43, IGHMBP2, ACADSB, NPAP1, CENPA, HDGFL3, NEUROD6, RABEPK, B9D1, NUP155, CD177, PPP4R3A, GPR135, LILRB1,
SLC25A3, FDX1, RNASEH2A, SLC25A15, MCC, SNX24, CAPN7, GTF3C2, RPE, PTCRA, KIF20B, SLC4A4, PPP2R5E, CARD8, GAST, RXRA, DALRD3, KCMF1, CYP24A1, DOLPP1, ALAD, AKR1B1, WDHD1, KRT10, LRRC1,
ATXN10, MST1R, IFIT2, PUDP, SPDL1, TBX10, CDKN2B, HP1BP3, SLC25A13, AP3S1, ALG8, KLHL4, FOXE1, DNASE2B, BORA, LIN7A, PFDN1, ROR1, DAP, DONSON, FASTKD1, NUDT15, IKZF4, ZBTB38, CSDC2,
CD1E, GREB1L, GTF3A, HOXA6, CA14, LILRA2, EIF4B, CPVL, KIF23, SYNJ2, PLS3, TADA3, MSH3, IVD, UBL3, HIGD2A, CLDN1, ANKRD28, CPAP, GAL3ST4, LTA4H, COL4A2, PRMT1, OLFML2A, MTMR12,
CRLF1, NECAB2, SIRPB1, BTBD2, PIH1D1, PUS7L, MLLT11, SMAD4, BLM, AIF1, AZGP1P1, MAP3K10, RNASEH2B, DNAAF5

Decreased expression (185):
PTHLH, SYT13, SOX17, CFI, ZNF701, AVL9, BLVRA, NCALD, GDF15, DUSP14, EGR3, MPZL1, TEC, SCNN1A, ABL2, TFF3, FGFR1, MMP19, ACVR1, GNL2, RALA, GPR171, TNFSF14, VEGFD, IL1R1,
STX18, TRAPPC6A, STK17A, PHLDA2, ALAS1, LSAMP, HMGCL, PTGS2, DAPP1, GOLGB1, HOOK1, MSX1, CCL2, PRR13, MAPK9, PDYN, KLK8, ZNF816, NLRP1, PRSS16, SLC67A1, FGF18, EDC4, PKNOX2, ETV5,
GPR17, SERPINA6, ADAMTS3, LPAR2, JUN, KDM6B, FDFT1, C1QL1, DUSP6, CLN8, TUBA3D, NCOA3, FAM66D, ZNF432, APPBP2, FNBP4, ACAP2, BRD7, NDUFB2-AS1, RAP1GAP, SPRY1, IL13RA2, RAI2, LIMS3, HS2ST1,
ZNF778, NT5E, MMP26, RAB33A, ZNF821, PYHIN1, HOXB6, UPP1, FILIP1L, PNP, KDM7A, ELAC2, ITGB8, BAZ1A, PGR, IGFBP2, YIPF3, ELF4, URGCP, SPG7, PLAAT1, MMP10, NSUN7, KIAA0040, EIF4A2,
CA1, OR1E1, POLR2H, GEM, WLS, TMCC1, SLC2A6, ZNF280B, ISYNA1, B4GALT5, FAM131A, SVEP1, TMEM40, PTH2R, DHX8, IER3, GALNT11, TSN, HLA-DOB, ATP6V0E1, C4BPA, CP, CHERP, FBXW4P1, CEACAM1,
ENDOU, TRIM38, TRPS1, SCGB2A1, TMPRSS4, KAT6A, NSG1, KLF6, RNF125, RUNDC3A, CCS, INSIG1, ADRM1, GFM1, UBE2L6, LIMA1, UCP2, GNAZ, RRAGC, LPGAT1, ITGA5, KATNB1, ELF3, FCHO1, TNFRSF25,
FOSB, HIBCH, ESYT1, MMP15, AHCYL1, KRTAP2-4, IFI16, YTHDF2, WT1-AS, AQP1, GSS, FBXL5, MCL1, DGKG, PRAME, CLDN3, LIF, EMP1, SLC30A1, ACKR4, SEPHS2, ESR1, CRAT, KLHL25, NPC1L1,
PRKAR1A, RND3, TFPI, BTBD18, MFSD11, IL6R, CUL9, FRG1, NPAS2, ATXN1
